Organism: Homo sapiens
Source: MSigDB 2026.2.Hs, computational perturbation signatures

Members (155):
SRPX, SGCE, QKI, WWC2, COL6A1, OSTM1, ARMC9, C8orf58, IGFBP7, AXL, UGCG, CALU, RHOQ, EVA1A, FERMT2, FBN1, SPARC, MAP4, CNN3, IKBIP, HEG1, SNX21, CSF1, RFTN1, MPP4,
C19orf12, CALD1, COL4A1, ABL2, MOXD1, ADAMTS6, AKT3, SGCB, CRTAP, MAP1LC3C, TRPC1, PMP22, COL18A1, NEXN, MYBL1, FGFR1, RAI14, FAT4, VIM, EDIL3, PDLIM7, MSN, ARHGAP31, ELK3, CLIC4,
TPST1, KANK2, DENND2A, TUBA1A, KATNAL1, NAV1, ITGB1, FLNA, C8orf48, TMEM263, MAP7D3, DEGS1, CNN1, TSPAN4, LIX1L, RASSF8, CCN2, RUSC2, DNAJB5, SCARF2, NLGN2, DENND5A, CNTNAP1, CCN1, GPR176,
EVA1B, BNC2, TIMP2, P4HA1, SH2B3, ZNF626, CERCAM, RTL8C, MAGED1, ETS1, VXN, F2R, PKIG, SMPD1, PEA15, STX2, MXRA7, BTBD19, MAGED2, LOX, EMP3, MYLK, ANTXR1, CAP2, KIRREL1,
VKORC1, EFEMP2, DCBLD2, MPDZ, EVC, MFGE8, FKBP7, CEP170, PDGFC, ZCCHC24, FRMD6, MAP7D1, GNG11, FMNL3, FSTL1, GJC1, RBMS3, LGALS1, CFL2, SYDE1, LOXL2, WWTR1, SRGAP2C, COL6A2, WTIP,
AK5, FBXL7, CYB5R3, PTTG1IP, CDK15, BICC1, DLC1, PTX3, PRAF2, SYNE1, ANXA6, BTN2A1, PLOD1, CD34, SHISA4, NOTCH2, GPX8, FN1, ITGB3, P3H1, SLC39A13, PPP1R18, NNMT, CDH2, GNG12,
IL6ST, RECK, MSRB3, ANXA5, FGF2

Gene set: GENES_CORRELATED_WITH_CDC42_DEPENDENCY
Genes correlated with the sensitivity to CRISPR knockdown of gene CDC42. The procedure to generate this gene set is as follows: we began by generating a CRISPR sensitivity vector using the negative relative cell viability readouts from the DepMap CRISPR screen (release 25Q3, Broad Institute) for gene CDC42. We aligned this dependency data with DepMap global mRNA expression data (CCLE mRNA, release 25Q3), retaining only the 1,106 cell lines present in both datasets. The overlapping samples were randomly partitioned into a Training Set (66%) and a Test Set (34%). Using an information-theoretic association metric, we quantified the association between the CRISPR dependency target and the mRNA expression of every gene in the training set. This process ranked genes based on how closely their expression aligned with the specific gene CDC42 CRISPR dependency. Subsequently, we performed a gene set optimization procedure. Using varying numbers of the top-ranked genes we constructed candidate gene signatures. We then computed the association of their ssGSEA-derived enrichment scores against the CRISPR target, and identified the gene set size that maximized the association score in the training data. This procedure defined the final genetic perturbation-based gene set for gene CDC42. Finally, we validated the gene set against the target in the test set to ensure it exceeded a minimum association threshold (0.20).
